Organism: Homo sapiens
Source: Harmonizome dataset NIBR DRUG-seq U2OS MoA Box Gene Expression Profiles
Set type: drug perturbation
Association: gene-drug perturbation associations by differential expression of gene following drug perturbation
Measurement: gene expression by RNA-seq

Increased expression (17):
- ENAM (enamelin)
- VIM (vimentin)
- FBXW5 (F-box and WD repeat domain containing 5)
- RPLP2 (ribosomal protein lateral stalk subunit P2)
- ATP5F1E (ATP synthase F1 subunit epsilon)
- IGFBP1 (insulin like growth factor binding protein 1)
- FAU (FAU ubiquitin like and ribosomal protein S30 fusion)
- RPS29 (ribosomal protein S29)
- C19orf33 (chromosome 19 open reading frame 33)
- CTSC (cathepsin C)
- UQCR10 (ubiquinol-cytochrome c reductase, complex III subunit X)
- CRYAB (crystallin alpha B)
- RPL35A (ribosomal protein L35a)
- RBM3 (RNA binding motif protein 3)
- RPL18A (ribosomal protein L18a)
- THOC6 (THO complex subunit 6)
- NDUFA11 (NADH:ubiquinone oxidoreductase subunit A11)

Decreased expression (5):
HBEGF, DHRS2, NUP160, ISCA1, ZMPSTE24

Set: AB-17-DF74_0.1uM
Dose=0.1uM, Monoacylglycerol Lipase Inhibitor 21, Monoacylglycerol Lipase inhibitor targeting MGLL (Novartis, 78209996)
Link: https://pubchem.ncbi.nlm.nih.gov/compound/78209996
